CPC020 HT29 6H-BRD-K16533489-10.0
Homo sapiens, Enrichr library LINCS L1000 Chem Pert

Set type: genes differentially expressed after treatment with a drug or compound
Resource: https://clue.io/

Up-regulated or higher (28):
SLC27A3, TRIM13, EI24, ADCY2, CRY2, C5, CDHR1, CDK10, FRS2, CDH3, AASS, RAC2, DDR2, LEPR, ASRGL1, GYS1, NPHP4, ANXA2P1, APEH, AKAP13, IGHM, MTMR7, ADH5, CCL25, GRID2,
HSPH1, MELK, PKP3

Down-regulated or lower (15):
- HTR3A (5-hydroxytryptamine receptor 3A)
- ALDH3B1 (aldehyde dehydrogenase 3 family member B1)
- DTNA (dystrobrevin alpha)
- BNIP3 (BCL2 interacting protein 3)
- HTR2C (5-hydroxytryptamine receptor 2C)
- GATA3 (GATA binding protein 3)
- ITIH4 (inter-alpha-trypsin inhibitor heavy chain 4)
- APLNR (apelin receptor)
- HCG4B (HLA complex group 4B)
- ZSCAN18 (zinc finger and SCAN domain containing 18)
- ATOX1 (antioxidant 1 copper chaperone)
- FAM120A (family with sequence similarity 120 member A)
- FMO2 (flavin containing dimethylaniline monoxygenase 2)
- ITCH (itchy E3 ubiquitin protein ligase)
- KCNJ12 (potassium inwardly rectifying channel subfamily J member 12)
